Silenced gene: MGAT4B
Species: Homo sapiens
Database: CM4AI KOLF21J CRISPRi Gene Perturbation Atlas, Harmonizome

Up-regulated genes (272):
S100B FGF23 WFDC10A BATF GPR183 RAD23B ALDOB S100A2 AADACL4 C6orf118 PCDHB11 SLC39A5 DUXB ATP5IF1 LOC124903233 MOS WNT2 SEC62 SPATS1 KCNF1 LMNTD1 FCER2 LOC124902436 RTL9 GLOD5
ALAS2 HHEX ZNF98 BLTP2 OTOA DAAM1 TRPA1 RGS16 CACNB1 CDKN2A ENTPD8 CBY2 OXCT2 TAF5L PTGDR ANKRD65 PSORS1C1 SYT4 ENPP6 CSNK2A3 NPAP1 PRDX5 MAMDC4 ABLIM3 GLB1L2
SAMD11 MAT1A AGR3 RIBC1 MMP20 SERTM1 CHST5 ODAM JSRP1 CD5 ARHGAP36 S1PR5 PTGER1 GSTT2B PRXL2B SAMHD1 ABCC11 DDX60 HMX1 HS3ST6 ATOH7 TIGIT CPLX3 MAP2K7 ENO3
SEMA7A MCHR1 RPL34 HSPA6 SLC6A2 CAPN6 PCDHGA3 PI15 CHGB SPATA31H1 LGR5 H2AC1 BCL6 AMIGO1 PIDD1 TMC3 PIWIL1 CPA2 SSMEM1 VCX3A ZMYND10 TTR DMRTC1B SMKR1 ACTL8
HSPBP1 ABCG8 GRAMD4 BCL2L15 GABRA3 MEOX2 CXCL16 SNAI2 LILRB3 MUC5B GSDME SPDYE8 CDC42SE1 CHCHD1 ITGA10 REV3L FAM163A PCDHGA1 DEFB134 SMPD1 GPR101 NDUFAF2 CP MR1 TAF7L
LRRTM1 RPE65 NTN1 GMFG SPDYE6 ARSI P2RY11 BOLA2 CNGB1 GATD3 CIITA CFHR4 CD53 TMEM176B LRRC36 NT5DC4 SEMA4D GP1BA TNR C10orf90 LYAR CALHM2 TAS2R41 CCNA1 CACNA2D4
LAMTOR1 APLF RPS11 TEX26 EFCAB3 STRIT1 HSD3B7 IL5RA CFAP157 ANGEL2 HNF4A VTCN1 CFL1 SEC31A ATP5PD CNN1 CKM MYO1F LRWD1 OR14J1 OR13C3 STARD6 AREG RHCG PENK
NR1I3 SOX21 OR56B2 P2RX1 SMIM5 CPLANE2 OR1B1 PITPNM2 CCDC137 NMUR2 SPINK6 ZNF132 TRIP11 RFPL2 ZNF648 RPS18 APOBEC3H RHAG ITIH6 SLC17A6 HACL2 PNLDC1 MSANTD1 TPPP3 MRPL16
GOLGA8M AXIN1 ART1 CLDN23 EI24 CELF4 OR2AG1 HPCAL4 PRL SERTM2 FGFRL1 ZCCHC3 TCEA3 GLYAT TYSND1 LIF TNFSF10 GMCL2 TMEM141 SAA4 HSPA1L CRYBB2 C10orf67 COL20A1 DGAT2L6
ATP6V1G3 PCDHB6 ASB10 VAX2 KCNA3 TTLL13 ADH1A FBLN5 PCDHB4 CLDN24 PRIMA1 GPR6 JUND FAM209B IAH1 FPR1 RAG2 ADAM2 LAIR1 NTRK2 C2orf78 PTPA SERF1A SKP2 SLA2
C1orf210 DNAJB6 CDC25B OXER1 LOC124900192 ALOX12B NCAN GH2 SYNE1 LOXHD1 TMPRSS13 NLRP11 ADAT3 CCL15 TRIM55 DGUOK LMOD3 MEPE LY86 C1orf87 C1orf232 CCDC9B
